Organism: Homo sapiens
Source: Enrichr library LINCS L1000 Chem Pert
Set type: genes differentially expressed after treatment with a drug or compound
Resource: https://clue.io/

Up-regulated or higher (120):
- ACKR3 (atypical chemokine receptor 3)
- ADGRF5 (adhesion G protein-coupled receptor F5)
- ADH1B (alcohol dehydrogenase 1B (class I), beta polypeptide)
- ANOS1 (anosmin 1)
- AOX1 (aldehyde oxidase 1)
- AQP1 (aquaporin 1 (Colton blood group))
- ATP2B1 (ATPase plasma membrane Ca2+ transporting 1)
- BANK1 (B cell scaffold protein with ankyrin repeats 1)
- BBLN (bublin coiled coil protein)
- BTG2 (BTG anti-proliferation factor 2)
- C2CD2L (C2CD2 like)
- C7 (complement C7)
- CADM1 (cell adhesion molecule 1)
- CCL19 (C-C motif chemokine ligand 19)
- CCL2 (C-C motif chemokine ligand 2)
- CCL8 (C-C motif chemokine ligand 8)
- CCN1 (cellular communication network factor 1)
- CCN2 (cellular communication network factor 2)
- CD1E (CD1e molecule)
- CD93 (CD93 molecule)
- CDH11 (cadherin 11)
- CDS1 (CDP-diacylglycerol synthase 1)
- CES1 (carboxylesterase 1)
- CHI3L1 (chitinase 3 like 1)
- CILP (cartilage intermediate layer protein)
- CPVL (carboxypeptidase vitellogenic like)
- CTSD (cathepsin D)
- CYRIA (CYFIP related Rac1 interactor A)
- DLC1 (DLC1 Rho GTPase activating protein)
- DMTF1 (cyclin D binding myb like transcription factor 1)
- DPP4 (dipeptidyl peptidase 4)
- DUSP1 (dual specificity phosphatase 1)
- DYNLT1 (dynein light chain Tctex-type 1)
- EGR1 (early growth response 1)
- EMP1 (epithelial membrane protein 1)
- ENPP1 (ectonucleotide pyrophosphatase/phosphodiesterase 1)
- EPCAM (epithelial cell adhesion molecule)
- ERBB4 (erb-b2 receptor tyrosine kinase 4)
- ESR1 (estrogen receptor 1)
- ETS1 (ETS proto-oncogene 1, transcription factor)
- F12 (coagulation factor XII)
- FABP4 (fatty acid binding protein 4)
- FEZ2 (fasciculation and elongation protein zeta 2)
- FHL1 (four and a half LIM domains 1)
- FOS (Fos proto-oncogene, AP-1 transcription factor subunit)
- FOSB (FosB proto-oncogene, AP-1 transcription factor subunit)
- G0S2 (G0/G1 switch 2)
- GADD45B (growth arrest and DNA damage inducible beta)
- GPX3 (glutathione peroxidase 3)
- GUK1 (guanylate kinase 1)
- HSD11B1 (hydroxysteroid 11-beta dehydrogenase 1)
- HSPB8 (heat shock protein family B (small) member 8)
- ID4 (inhibitor of DNA binding 4)
- IER3 (immediate early response 3)
- IFI30 (IFI30 lysosomal thiol reductase)
- IFITM1 (interferon induced transmembrane protein 1)
- IL1R1 (interleukin 1 receptor type 1)
- ITM2A (integral membrane protein 2A)
- JUNB (JunB proto-oncogene, AP-1 transcription factor subunit)
- KCNAB1 (potassium voltage-gated channel subfamily A regulatory beta subunit 1)
- LAMP5 (lysosome associated membrane protein 5)
- LEF1 (lymphoid enhancer binding factor 1)
- LPAR2 (lysophosphatidic acid receptor 2)
- LYN (LYN proto-oncogene, Src family tyrosine kinase)
- MAPKAPK3 (MAPK activated protein kinase 3)
- MFN2 (mitofusin 2)
- MPZL2 (myelin protein zero like 2)
- MXI1 (MAX interactor 1, dimerization protein)
- NGRN (neugrin, neurite outgrowth associated)
- NR1H2 (nuclear receptor subfamily 1 group H member 2)
- NR4A2 (nuclear receptor subfamily 4 group A member 2)
- OSBPL8 (oxysterol binding protein like 8)
- PDLIM5 (PDZ and LIM domain 5)
- PLA2G2A (phospholipase A2 group IIA)
- PLIN1 (perilipin 1)
- PSENEN (presenilin enhancer, gamma-secretase subunit)
- PTGS1 (prostaglandin-endoperoxide synthase 1)
- R3HDM4 (R3H domain containing 4)
- RASGRP1 (RAS guanyl releasing protein 1)
- RBP1 (retinol binding protein 1)
- RBP4 (retinol binding protein 4)
- RETREG1 (reticulophagy regulator 1)
- RGS5 (regulator of G protein signaling 5)
- RHOBTB3 (Rho related BTB domain containing 3)
- RHOC (ras homolog family member C)
- RSRP1 (arginine and serine rich protein 1)
- SEPTIN6 (septin 6)
- SERPINA1 (serpin family A member 1)
- SERPINB1 (serpin family B member 1)
- SERPING1 (serpin family G member 1)
- SFN (stratifin)
- SFTPB (surfactant protein B)
- SH3GLB2 (SH3 domain containing GRB2 like, endophilin B2)
- SHC1 (SHC adaptor protein 1)
- SLC34A2 (solute carrier family 34 member 2)
- SLC35A3 (solute carrier family 35 member A3)
- SLC6A12 (solute carrier family 6 member 12)
- SLIT2 (slit guidance ligand 2)
- SOCS2 (suppressor of cytokine signaling 2)
- SORD (sorbitol dehydrogenase)
- SPON1 (spondin 1)
- ST6GALNAC5 (ST6 N-acetylgalactosaminide alpha-2,6-sialyltransferase 5)
- STC1 (stanniocalcin 1)
- SYT1 (synaptotagmin 1)
- TAGLN2 (transgelin 2)
- TBC1D9 (TBC1 domain family member 9)
- TCF4 (transcription factor 4)
- TCTN1 (tectonic family member 1)
- TMEM259 (transmembrane protein 259)
- TMSB15A (thymosin beta 15A)
- TNC (tenascin C)
- TRAK2 (trafficking kinesin protein 2)
- TSPAN1 (tetraspanin 1)
- TSPAN13 (tetraspanin 13)
- TTC39A (tetratricopeptide repeat domain 39A)
- TYROBP (transmembrane immune signaling adaptor TYROBP)
- VWF (von Willebrand factor)
- WNT5A (Wnt family member 5A)
- WSB1 (WD repeat and SOCS box containing 1)
- ZNF331 (zinc finger protein 331)

Down-regulated or lower (112):
- APEX1 (apurinic/apyrimidinic endodeoxyribonuclease 1)
- ARL6IP1 (ARL6 interacting reticulophagy regulator 1)
- ASPH (aspartate beta-hydroxylase)
- ATMIN (ATM interactor)
- BTBD3 (BTB domain containing 3)
- BTG1 (BTG anti-proliferation factor 1)
- CCNB2 (cyclin B2)
- CCNF (cyclin F)
- CD164 (CD164 molecule)
- CD24 (CD24 molecule)
- CDC20 (cell division cycle 20)
- CDC25B (cell division cycle 25B)
- CDC42EP3 (CDC42 effector protein 3)
- CEACAM5 (CEA cell adhesion molecule 5)
- CHERP (calcium homeostasis endoplasmic reticulum protein)
- CHGB (chromogranin B)
- CLTA (clathrin light chain A)
- COL5A1 (collagen type V alpha 1 chain)
- CSE1L (chromosome segregation 1 like)
- CTSH (cathepsin H)
- DDX3Y (DEAD-box helicase 3 Y-linked)
- DNAJB1 (DnaJ heat shock protein family (Hsp40) member B1)
- EIF1AY (eukaryotic translation initiation factor 1A Y-linked)
- ELF5 (E74 like ETS transcription factor 5)
- FABP7 (fatty acid binding protein 7)
- FASTKD5 (FASTK mitochondrial RNA regulator 5)
- FCGBP (Fc gamma binding protein)
- FERMT1 (FERM domain containing kindlin 1)
- FGFR2 (fibroblast growth factor receptor 2)
- FOSL1 (FOS like 1, AP-1 transcription factor subunit)
- FSCN1 (fascin actin-bundling protein 1)
- GABRP (gamma-aminobutyric acid type A receptor subunit pi)
- HERPUD1 (homocysteine inducible ER protein with ubiquitin like domain 1)
- HOXB7 (homeobox B7)
- HPGD (15-hydroxyprostaglandin dehydrogenase)
- HSPA8 (heat shock protein family A (Hsp70) member 8)
- HSPH1 (heat shock protein family H (Hsp110) member 1)
- IDH3B (isocitrate dehydrogenase (NAD(+)) 3 non-catalytic subunit beta)
- IFRD1 (interferon related developmental regulator 1)
- IGKV1-5 (immunoglobulin kappa variable 1-5)
- IGLV2-23 (immunoglobulin lambda variable 2-23)
- JCHAIN (joining chain of multimeric IgA and IgM)
- JMJD6 (jumonji domain containing 6, arginine demethylase and lysine hydroxylase)
- KPNA2 (karyopherin subunit alpha 2)
- KRT10 (keratin 10)
- KRT14 (keratin 14)
- KRT23 (keratin 23)
- KRT81 (keratin 81)
- LAMB1 (laminin subunit beta 1)
- LDLR (low density lipoprotein receptor)
- MAGEA3 (MAGE family member A3)
- MAGEA6 (MAGE family member A6)
- MARCKS (myristoylated alanine rich protein kinase C substrate)
- MARCKSL1 (MARCKS like 1)
- MELK (maternal embryonic leucine zipper kinase)
- MKNK2 (MAPK interacting serine/threonine kinase 2)
- MYBPC1 (myosin binding protein C1)
- NOP56 (NOP56 ribonucleoprotein)
- NUP62 (nucleoporin 62)
- OLFML2A (olfactomedin like 2A)
- OXA1L (OXA1L mitochondrial inner membrane insertase)
- PARP2 (poly(ADP-ribose) polymerase 2)
- PCLAF (PCNA clamp associated factor)
- PCNA (proliferating cell nuclear antigen)
- PHLDA1 (pleckstrin homology like domain family A member 1)
- PLIN2 (perilipin 2)
- PNP (purine nucleoside phosphorylase)
- POLR1D (RNA polymerase I and III subunit D)
- POPDC3 (popeye domain cAMP effector 3)
- POU2AF1 (POU class 2 homeobox associating factor 1)
- PRNP (prion protein (Kanno blood group))
- PROM1 (prominin 1)
- PRRC2C (proline rich coiled-coil 2C)
- PSCA (prostate stem cell antigen)
- PSMG1 (proteasome assembly chaperone 1)
- PTPN12 (protein tyrosine phosphatase non-receptor type 12)
- PUF60 (poly(U) binding splicing factor 60)
- RAB33A (RAB33A, member RAS oncogene family)
- RAE1 (ribonucleic acid export 1)
- RASSF2 (Ras association domain family member 2)
- RGCC (regulator of cell cycle)
- RNASE1 (ribonuclease A family member 1, pancreatic)
- RNPS1 (RNA binding protein with serine rich domain 1)
- RPS4Y1 (ribosomal protein S4 Y-linked 1)
- RXYLT1 (ribitol xylosyltransferase 1)
- S100A7 (S100 calcium binding protein A7)
- SIRPA (signal regulatory protein alpha)
- SLC16A3 (solute carrier family 16 member 3)
- SLC38A2 (solute carrier family 38 member 2)
- SNRPB (small nuclear ribonucleoprotein polypeptides B and B1)
- SNRPB2 (small nuclear ribonucleoprotein polypeptide B2)
- SPINK1 (serine peptidase inhibitor Kazal type 1)
- SRGN (serglycin)
- SRPX (sushi repeat containing protein X-linked)
- STK17A (serine/threonine kinase 17a)
- SYNCRIP (synaptotagmin binding cytoplasmic RNA interacting protein)
- SYNM (synemin)
- TCN1 (transcobalamin 1)
- TIMM9 (translocase of inner mitochondrial membrane 9)
- TMEM97 (transmembrane protein 97)
- TOB1 (transducer of ERBB2, 1)
- TOX (thymocyte selection associated high mobility group box)
- TUBA4A (tubulin alpha 4a)
- TXLNA (taxilin alpha)
- TYMS (thymidylate synthetase)
- UBE2C (ubiquitin conjugating enzyme E2 C)
- USP22 (ubiquitin specific peptidase 22)
- VCAN (versican)
- XPO7 (exportin 7)
- YTHDF1 (YTH N6-methyladenosine RNA binding protein F1)
- ZMYM2 (zinc finger MYM-type containing 2)
- ZNF512B (zinc finger protein 512B)

Set: LJP009 A375 24H-CGP-60474-1.11
